Diclofenac-10 mg/kg in Corn Oil-Rat-Liver-3d
Rattus norvegicus, Enrichr library DrugMatrix

Set type: genes differentially expressed in rat or human cells and tissues after a compound
Resource: https://ntp.niehs.nih.gov/drugmatrix/

Up-regulated or higher (308):
Pemt, Sc5d, Nupr1, Kansl1l, Txnip, Igfbp2, Usp5, Ppp1ca, RGD1563521, Rmnd5a, Arhgdib, Exosc4, C1qc, Tsku, Cd74, Cpb2, Lamtor2, Ehhadh, Lbp, Kdelr1, Sec11c, Mrps16, Tubb5, Tat, Ndufb11, Atp6v0b,
Manf, St3gal6, Fcna, Cox19, C9, Rarres2, A2m, Serpina11, Herpud1, Spcs3, Serping1, Serpina3n, S100a4, Gars1, Cyp2c22, RGD1564906, Mfge8, Jagn1, C4bpa, C2, Sult1e1, Ssr2, Larp4b, Hmg20b, Psmd3,
Rps6, Micos10, Pfkfb1, Cox14, Ppp2r1b, Ammecr1l, Ubl4a, Pxmp4, Gda, Rps11, Dpys, Ctss, Fabp7, Dynll1, Gc, Aif1, Pacc1, Tars1, Tmem14c, Cd63, Slc66a2, Farsb, Tmed9, Cfi, Anapc2,
Ncln, Cdkn1a, Tmem97, Serpind1, Atp6v1c1, Txn1, Polr2c, Eif4a1, Gdi2, Psma6, Puf60, Psat1, Copz1, Mogs, Mrps12, Sod2, Ssna1, Anapc5, Cops9, Mtarc1, Stmp1, Trim28, Clu, Uso1, Snx5,
Gsta2, Tff1, C18h18orf32, Rnd2, Nr0b2, Mrps24, RT1-Da, Fam98a, Tacr1, Enc1, Acox2, Hprt1, Eif4ebp1, Wfdc2, Pla1a, Grpel1, C1qbp, C1qb, Rpl18, Psmb10, Srm, Glul, Msrb1, Skap2, Serpina10,
Serp1, Psmd4, Mrps11, Slc22a7, Pccb, Ppa1, Klkb1, Nipsnap1, Cnot8, Adprs, Npm1, Tmem176a, Fgb, Bri3, Stard10, Stap2, Sars1, Apoa2, Clic2, Vps29, Tmed10, Rps10, Acsl4, Mrpl18, Tmed2,
Mrps25, Rbp1, Tnfaip1, Tmt1a, Ube2g2, Swi5, Cox7a2l, Tmem147, Saal1, Ube2z, Banf1, Degs1, Sh3gl1, Sar1b, Lrp1, Cp, Itm2c, Acad8, F5, Rpl10a, HSD3B, Cxcl1, Mbd3, C1qa, Pnp,
Gnpnat1, Rps20, Lcn2, Atrn, Sec11a, Gsap, Bcas2, Dio1, Rnps1, Copz2, Mrpl17, Tnfrsf9, Rps3a, Hacl1, Rpl12, Npc2, Pmvk, Orm1, Tmem50a, Pabir1, Cnpy3, Slc38a3, RGD1561181, Cmpk1, C4bpb,
Pfdn1, Bet1, Creld2, Yipf5, Itpa, Slc16a1, Anapc11, Stat3, Mcee, Abhd14b, Bsnd, Tm4sf4, Atp5mc3, Arl1, Cd302, Usp3, S100a9, Hp, Fn1, Tcp1, Itih3, Mat1a, Pnpla2, Itih4, Rbbp7,
Ndufa5, Eif2s1, Glyatl2, Mfsd2a, Rpl39, Pfdn5, Ypel3, Wdr83os, Col18a1, Cpt1a, Smim14, Psmd6, Cebpd, Tmed7, Fcgr3a, Zfand6, Fkbp1a, Akr7a3, Dram2, Psmb7, Mrps33, Mal2, Scp2, Nedd8, Dnd1,
Tuba1b, Tmem205, Akr1a1, Bsg, Hbs1l, Yipf1, Urah, C7h8orf82, Pnrc2, Polg2, Maf1, Ipo7, Smpd1, Tyrobp, Sdf2l1, Pcolce, Erp29, Pdia3, Gck, Pgam1, Ppp1r3c, Zfp354a, Selenof, Hmox1, Acaa1b,
Mrps7, Cotl1, F10, Nme2, Gpnmb, Sec22b, Ftcd, Rbis, Ccl6, Tprg1l, Rack1, Ugdh, Fam111a, Ufl1, Nherf1, Alad, Wdr12, Plbd2, Rcl1, Timm8a1, Rpl23, Fkbp11, Isyna1, Dctpp1, Plac8,
Ctla2a, Slc22a18, Plau, Tubb4b, Lurap1l, Lamp1, Tmem256

Down-regulated or lower (292):
Aadac Aadat Abat Abcc2 Abcc6 Acaa2 Acadl Acadm Acads Acox1 Acsl1 Acsm2 Acss2 Adh1c Adhfe1 Adi1 Adra2b Adtrp Ahcy Ak3 Akap4 Akr1c14 Akr1d1 Alb Alcam
Aldh3a2 Aldh6a1 Amacr Amfr Ang Ankrd13c Anp32a Aox1 Apoa1 Apoc1 Apoe Apoo Arhgef19 Asic3 Atp5f1a Atp5f1c Atp5mf Avpr1a Azgp1 Baat Bckdhb C3 C5l1 Ca5a Capn15
Cbs Cdo1 Ces1c Chmp5 Chpt1 Churc1 Clp1 Clpx Cltc Cmbl Cmc1 Comt Cops6 Cox5a Cox7b Cpd Cpn1 Crot Csrp1 Cth Ctsc Cxcl12 Cxxc5 Cycs Cyp1a2
Cyp2a2 Cyp2c11 Cyp2c6 Cyp2e1 Cyp2f4 Cyp3a18 Cyp3a23-3a1 Cyp4f6 Dapk1 Ddc Decr1 Depp1 Dgat2 Dhtkd1 Dmgdh Dpp4 Dpyd Dstn Dusp2 Echdc2 Echs1 Eci3 Eif5 Ephx1 Etfb
Fabp1 Fads1 Fads2 Fah Fahd2a Fam120a Fam162a Fbp1 Fbxo9 Fbxw5 Fetub Fmo1 Furin G0s2 G6pc1 Gamt Gckr Gclm Ghdc Gjb1 Gk Glod5 Gnmt Gstm1 Gsta3 Gucy1b2
Hadh Hadhb Hand1 Hao2 Helz2 Hibadh Hmga2 Hrg Hsbp1 Hsd17b10 Hsd17b2 Hspb3 Hspe1 Ibsp Icam1 Id2 Id3 Igfbp3 Inhbe Insig2 Ip6k1 Isca2 Ivd Jun Kank1
Katnbl1 Kcna2 Khk Kynu Lactb2 Lamp2 Ldha Ldhal1 Ldhd Lgals8 Lhpp Lipc LOC120101643 Lrpprc Ltap1 Lypla1 Macrod1 Mag Maob Map2k5 Mdh2 Mgat4b Mgst1 Mif Mpc1
Mrps35 Mrps5 Msmo1 Mtpn Mxd4 Myd88 Naxd Ndfip1 Ndufa3 Ndufb10 Ndufb7 Ndufs2 Ndufv2 Nfe2l2 Nipsnap3a Nlgn2 Nme3 Nptxr Nr1h4 Nrep Nt5e Osgin1 Otc Pah Papss2
Pbld1 Pdcd2 Pdia5 Pecr Perp Pgap6 Pgk1 Pgrmc1 Pigr Plk2 Plpp3 Pmpca Pnrc1 Pon1 Popdc2 Prdx1 Prdx4 Prelid1 Prkd3 Prodh2 Prph Psma2 Psma4 Psmb4 Pts
Pxmp2 Ran Rbm8a Rdh16 Reep6 Retsat RGD1565157 RGD1565889 Rida Rnase4 Rpl10 Rpl32 Rpl35a Rpl6 Rps17 Rps19 Rps5 Rps8 Rpsa Rrp7a Sdc2 Sdhb Selenop Serf2 Serpina3c
Serpina3m Slc10a1 Slc25a30 Slc37a4 Slc6a13 Slc7a9 Slco1a1 Slco2b1 Smad5 Sparc Sptbn1 Srd5a1 Stac3 Suclg1 Sult1a1 Sult1b1 SULT1C1 Sult2a1 Tfrc Tmbim6 Tmem150a Tnf Tpsb2 Tpt1 Tsc22d1
Tspan31 Tst Ttn Ugp2 Ugt2b15 Unc5a Uqcrc2 Uqcrh Use1 Vegfa Vkorc1 Vps51 Vtn Xylb Zfp36l1 Znrf1
